Set: 9-ING-41_C-33 A
Species: Homo sapiens
Database: Harmonizome dataset Tahoe Therapeutics Tahoe 100M Perturbation Atlas
Description: 9-ING-41 perturbation in C-33 A cell line (Tahoe Therapeutics)
Set type: drug perturbation
Association: gene-drug perturbation associations by differential expression of gene following drug perturbation
Measurement: gene expression by RNA-seq

Increased expression (100):
COL5A2 SEMA3D JMJD1C ZNF608 RPS6 RPS12 SOX5 TOX SLIT2 NR4A3 ERBB4 USP9X RPS8 STAT1 RPS3 NFIA P4HA1 HSP90AA1 ADGRG6 RPL37A EEF2 RPS2 NBEAL1 WSB1 IFI6
KMT2C PNISR NALF1 ZNF292 RBPJ ARID2 TOP2A RPL11 CCDC88A KMT2E DSCAM RPL18 SIK3 PHIP LRBA WAC BMPR2 ZNF638 LUC7L3 DST PHLPP1 MLLT10 ELF2 ANKRD12 RPS17
NFIB RPL26 RPL7 ARIH1 ARID1B OGA BNC2 RALGAPA1 NR2F1 SYNE2 RPL36 ARL6IP1 SET RIGI USP34 HOMER1 NFAT5 RACK1 GNAS ID3 ARID4B NIPBL MKI67 SPTBN1 PABPC1
JARID2 MED13 ZSWIM6 ZBTB20 DNAJC1 RPL17-C18orf32 NUCKS1 IGF2BP3 CARD18 ATG10 EIF2AK2 FBXL7 APLP2 ISG15 DYRK1A RPS29 TPT1 ZC3H12B FBXO11 BPTF SYAP1 NKTR PRRC2C B2M SIK2

Decreased expression (100):
- SCD (stearoyl-CoA desaturase)
- HSP90B1 (heat shock protein 90 beta family member 1)
- HSPA5 (heat shock protein family A (Hsp70) member 5)
- CTNNA3 (catenin alpha 3)
- PTMA (prothymosin alpha)
- PRKDC (protein kinase, DNA-activated, catalytic subunit)
- NPAS3 (neuronal PAS domain protein 3)
- HSPD1 (heat shock protein family D (Hsp60) member 1)
- FMNL2 (formin like 2)
- TRIO (trio Rho guanine nucleotide exchange factor)
- IARS1 (isoleucyl-tRNA synthetase 1)
- NEBL (nebulette)
- LRPPRC (leucine rich pentatricopeptide repeat containing)
- CANX (calnexin)
- LOC112694756 (uncharaterized LOC112694756)
- TMSB10 (thymosin beta 10)
- FAT1 (FAT atypical cadherin 1)
- LARS1 (leucyl-tRNA synthetase 1)
- KPNB1 (karyopherin subunit beta 1)
- RPS24 (ribosomal protein S24)
- HMGA1 (high mobility group AT-hook 1)
- GARS1 (glycyl-tRNA synthetase 1)
- AGAP1 (ArfGAP with GTPase domain, ankyrin repeat and PH domain 1)
- EMP1 (epithelial membrane protein 1)
- MDN1 (midasin AAA ATPase 1)
- ARHGAP32 (Rho GTPase activating protein 32)
- ERO1A (endoplasmic reticulum oxidoreductase 1 alpha)
- HILPDA (hypoxia inducible lipid droplet associated)
- P4HB (prolyl 4-hydroxylase subunit beta)
- MTHFD1L (methylenetetrahydrofolate dehydrogenase (NADP+ dependent) 1 like)
- NOLC1 (nucleolar and coiled-body phosphoprotein 1)
- HMGA2 (high mobility group AT-hook 2)
- DDX17 (DEAD-box helicase 17)
- OSBPL10 (oxysterol binding protein like 10)
- NR5A2 (nuclear receptor subfamily 5 group A member 2)
- SMG1 (SMG1 nonsense mediated mRNA decay associated PI3K related kinase)
- TXNRD1 (thioredoxin reductase 1)
- ZFP36L1 (ZFP36 like 1 zinc finger CCCH-type)
- CALR (calreticulin)
- FN1 (fibronectin 1)
- VIM (vimentin)
- BLTP2 (bridge-like lipid transfer protein family member 2)
- UBE3C (ubiquitin protein ligase E3C)
- ITGB1 (integrin subunit beta 1)
- LIMS1 (LIM zinc finger domain containing 1)
- ZNF544 (zinc finger protein 544)
- RPL27A (ribosomal protein L27a)
- DENND1A (DENN domain containing 1A)
- HMGB1 (high mobility group box 1)
- ALDH7A1 (aldehyde dehydrogenase 7 family member A1)
- HSPA8 (heat shock protein family A (Hsp70) member 8)
- HSPA9 (heat shock protein family A (Hsp70) member 9)
- BCAT1 (branched chain amino acid transaminase 1)
- EIF2S1 (eukaryotic translation initiation factor 2 subunit alpha)
- ZFP64 (ZFP64 zinc finger protein)
- MTAP (methylthioadenosine phosphorylase)
- TBC1D22A (TBC1 domain family member 22A)
- ZNF770 (zinc finger protein 770)
- PYGL (glycogen phosphorylase L)
- PAICS (phosphoribosylaminoimidazole carboxylase and phosphoribosylaminoimidazolesuccinocarboxamide synthase)
- MARS1 (methionyl-tRNA synthetase 1)
- SLC6A6 (solute carrier family 6 member 6)
- METTL2B (methyltransferase 2B, tRNA N3-cytidine)
- FASN (fatty acid synthase)
- ZNF217 (zinc finger protein 217)
- UBE2V1 (ubiquitin conjugating enzyme E2 V1)
- RPL6 (ribosomal protein L6)
- BACH2 (BACH transcriptional regulator 2)
- TBC1D9B (TBC1 domain family member 9B)
- INA (internexin neuronal intermediate filament protein alpha)
- SLC7A1 (solute carrier family 7 member 1)
- TBC1D32 (TBC1 domain family member 32)
- TRAP1 (TNF receptor associated protein 1)
- GNB1 (G protein subunit beta 1)
- NT5C2 (5'-nucleotidase, cytosolic II)
- FBL (fibrillarin rRNA 2'-O-methyltransferase)
- VMA21 (vacuolar ATPase assembly factor VMA21)
- PDIA5 (protein disulfide isomerase family A member 5)
- ASNS (asparagine synthetase (glutamine-hydrolyzing))
- TRMT11 (tRNA methyltransferase 11)
- BRI3BP (BRI3 binding protein)
- ARF1 (ARF GTPase 1)
- CPA6 (carboxypeptidase A6)
- ZNF33A (zinc finger protein 33A)
- MYL12B (myosin light chain 12B)
- IGF2BP1 (insulin like growth factor 2 mRNA binding protein 1)
- NINL (ninein like)
- ZCCHC7 (zinc finger CCHC-type containing 7)
- GSE1 (Gse1 coiled-coil protein)
- MICAL3 (microtubule associated monooxygenase, calponin and LIM domain containing 3)
- NPR2 (natriuretic peptide receptor 2)
- CALU (calumenin)
- C1QBP (complement C1q binding protein)
- PDIA3 (protein disulfide isomerase family A member 3)
- SF3B3 (splicing factor 3b subunit 3)
- BZW1 (basic leucine zipper and W2 domains 1)
- LRIF1 (ligand dependent nuclear receptor interacting factor 1)
- SALL4 (spalt like transcription factor 4)
- PDCD11 (programmed cell death 11)
- GALNTL6 (polypeptide N-acetylgalactosaminyltransferase like 6)
